Organism: Homo sapiens
Source: Harmonizome dataset NIBR DRUG-seq U2OS MoA Box Gene Expression Profiles
Set type: drug perturbation
Association: gene-drug perturbation associations by differential expression of gene following drug perturbation
Measurement: gene expression by RNA-seq

Increased expression (387):
C19orf33, RPS19, MDK, HCFC1R1, TMEM160, GPX1, PHPT1, PPDPF, S100A6, DCXR, LY6E, FUOM, GALK1, RABAC1, RPS15, RNASEH2C, MZT2A, MZT2B, RPL28, RPS5, NT5DC2, RPS16, SYNGR1, LAGE3, YDJC,
YIF1B, TSPO, RPS18, SELENOM, METRN, BCL7C, CCDC85B, UQCC2, CST3, CARHSP1, APRT, SERF2, NDUFA13, MRPL13, CIAO2B, GUK1, NDUFAF3, MAGED2, PHLDA2, RPP21, SYTL3, SCAND1, MYL9, BAX, LARP6,
GAMT, DNPH1, VPS28, ECH1, GPX4, NME3, TMSB10, SELENOW, NAXE, IFI27L2, PHLDA3, NME4, GPNMB, CNFN, SCRN2, NINJ1, GSDMD, ISG15, TMEM141, RRAS, NDUFA3, ACD, HAGHL, BLVRB, TP53I3,
TK1, FDXR, MEA1, PAXX, RPS2, CAMK1, NENF, KRT17, ATOX1, C8orf82, HSPB1, MIMS2, CSRP1, RPL18A, COX8A, EGFL7, ATP5MC1, RPS28, S100A9, SRMS, TAF10, SLC25A1, FTL, RPL35, SLC33A2,
NAA38, PTMS, EEF1D, RPL36, NDUFB7, SLC25A39, YIF1A, TMED1, TIMP1, OAZ1, S100A2, KRTAP2-3, C11orf24, MCRIP1, C19orf81, TUBG1, PAFAH1B3, TSTD1, A1BG, ROMO1, METTL26, SNRPD2, CDPF1, ELOB, BOLA2B,
SUGCT, SERP1, DDTL, RPL13A, NTHL1, QPRT, COX6B1, DNLZ, FKBP1A, TPI1, MICOS13, RPUSD3, CCND3, PGP, VSTM1, WDR13, MVD, UBB, JUND, C1QL1, RPL11, RPL18, RPS27, SH3D19, POLR2I,
FBXW5, FOLR3, RPS3, ALDOC, DENND10, CHMP6, IDH2, RPS26, EIF4EBP1, AURKAIP1, SH3BGRL3, OST4, DGAT1, CENPX, RPS11, FIS1, BLOC1S1, CCHCR1, SAC3D1, HMOX2, PRAF2, RPL29, TMEM256, MYBL2, C5orf46,
SLC29A4, GPX3, TAGLN2, DPP7, RPP25L, C22orf39, PNKD, SCO2, MAP4K2, MT1X, IFI30, UQCRC1, IRAK1, TRAPPC1, AGPAT2, LSM7, NT5C, NCAPH2, RPL15, FAU, CLTB, E2F1, B3GAT3, MIB2, POLD2,
MYL2, CRLF1, COPE, TAGLN, CIB1, MVP, AGTRAP, POMZP3, SDC4, LCE1E, MYL6, RPLP1, TCTA, GPAA1, NPPB, PACSIN3, LCE1B, BDH1, SPAG4, STARD10, UCP2, S100A13, PFDN5, POLR2L, NDUFS8,
CLU, RPL37A, RPL30, POLD4, TMEM223, FBXL15, PRDX2, MIEN1, NUDT8, FIBCD1, PCYT2, TMEM106C, VAMP5, CLEC11A, ABHD14B, GPS2, INSL4, FHL2, TNNI3, LAMTOR4, SELENON, CLMB, SMIM1, BCKDK, CSNK2B,
DYNLRB1, REXO2, PTGES2, PKMYT1, PYCR1, ZNF90, CISD3, SIPA1, POP7, HES6, RPL12, SACK1H, DLK2, NUDT1, DGCR6L, RPLP2, COX5B, NCKIPSD, SMIM29, MMP23B, TBCB, ARL2, MMP24, RHOC, GMPPB,
S100A11, ABCC9, RPS9, ERGIC3, TUFM, LGALS1, ZNF594, PRDX5, FKBP2, MRPS25, RBFA, FAM89B, FAAP20, IGFBP6, SLC27A5, GADD45GIP1, MPND, UBXN1, ZDHHC12, SH2B2, TMEM238, CDIP1, CENPM, URGCP-MRPS24, RIPOR1,
GNB2, TMEM134, VKORC1, COPRS, PDLIM7, SF3B5, SERPING1, SSR4, NDUFA11, FAAP100, PQBP1, CCM2, RUNX2, TMEM129, TMEM54, RPSA, WBP1, BSG, NOP56, SSNA1, B9D1, COTL1, MED29, C12orf57, BAD,
GSTK1, FLOT1, HMG20B, CCDC142, DACT3, ATP13A2, TEDC1, SIGIRR, CHAMP1, ZFPM1, PIKFYVE, CALB2, TNNT1, NECTIN4, GSTM4, ASPSCR1, TP53I11, PRXL2B, MMACHC, ALOX5, FSD1, PIDD1, APLP1, SQSTM1, NDUFB9,
ALKBH7, FAM120C, CPNE2, PXMP4, PPM1J, AKR1A1, TINAGL1, BBC3, MMAB, ZNRD2, HS1BP3, PSMB6, CARD19, MFAP2, ANGPTL6, ASL, ETHE1, IFRD2, GAPDH, LMNA, THRA, BEX2, MKNK2, ETFB, RPS4X,
DEF8, SPHK1, SHISA4, TNFRSF14, ATP5F1D, SCARA3, SH3PXD2A, ACTR1B, LIMS2, ANTKMT, GRINA, LINC02762

Decreased expression (469):
DHRS2, HSP90AB1, SKA2, ID1, HSPA8, RBM3, PSMD7, TPM1, DNAJC5, AURKA, CDKN3, CMSS1, SRSF3, RAN, SHC1, HNRNPC, MTHFD2, EIF4G2, CDCA8, HADH, EFR3A, SF3B3, SERPINH1, SRSF2, CAV1,
DNPEP, SRSF5, TRA2B, XPC, SNRPA, PCLO, SSR1, NONO, SRSF4, LMAN2L, DTYMK, RTCB, IARS2, CCT3, RAB7A, CCT6A, OCIAD1, MAGED1, HNRNPA2B1, PDIA6, SLC25A3, CAPN2, RBM14-RBM4, CHMP4B, SRFBP1,
HSPA5, GPC6, TSPAN3, HSP90B1, HSPA1A, APEX1, DDX17, SERBP1, PIF1, KPNB1, ZFR, BIRC5, MRFAP1, EIF5, GLS2, ZNF207, SET, HDGF, TAF7, SRSF9, ADNP, USP40, CENPF, POFUT1, CKAP5,
SRSF1, ANP32B, HNRNPK, HERPUD1, MELK, PCLAF, WDFY3, HNRNPAB, CHD4, CIRBP, KTN1, HNRNPD, RUVBL1, KIF4A, COG2, PPM1G, CCT5, CNBP, EIF4A2, RPN1, NPM1, CALM2, PPA1, UBE3A, GNL3,
RAB32, EWSR1, DUS2, MYOM2, FAM120B, PTMA, PGRMC2, CANX, HNRNPF, AGGF1, DERL2, DYNLL1, PSMA1, ACTG1, PPP1R10, PPP1CC, GNB1L, FBXO28, SLC7A11, UBAP1, NOLC1, GNB1, VCP, EID1, DENR,
ORC5, GAR1, BMS1, MESD, DR1, LBR, AOPEP, MIMS1, MTHFD1L, UQCRFS1, PTGES3, TMX2, DCUN1D5, MRPL33, PRNP, DDX3X, MTPN, OSER1, MPHOSPH6, CNDP2, UBE2V2, C9orf85, PGM1, EIF2B2, KHDRBS1,
NDUFAB1, SMG9, ZNF335, MOGAT2, PPIL3, NAT10, PMEPA1, CCNB1IP1, BCL10, SPTLC1, UBE2E3, PIK3C2A, HMGCR, TMEM106B, ATP6V1D, EIF2S3, DHX15, SBDS, NIFK, NDN, TAF9, UBOX5, KRT10, SND1, ANKRD11,
YWHAZ, ARCN1, ARIH2, ARL6IP1, MAGEA12, MAP4K5, SERINC3, RTF2, MAP3K7, G3BP1, SLC7A6, SDC2, EIF2S1, SRSF7, ARFGEF2, DAG1, PIGM, TMEM45A, UBE4B, PTP4A2, HMBS, TRAF5, COMT, ATXN10, XPO1,
HEMK1, EBNA1BP2, PHF14, ARPC5, EED, HNRNPDL, MCM6, CPNE1, NCBP1, TMEM167A, SNRPG, PABPC4, ILF3, PTPN2, PPP2R2A, TMED2, TFCP2, HPS4, ERH, PRAME, NR1D1, SLC25A36, MAGEF1, XRN2, PTCD3,
ITSN1, HNRNPA0, HNRNPH2, DNAJA1, ZNF281, PPP6R2, BTN3A3, AFG3L2, TAOK1, DOCK5, GPN1, ERCC3, CAPZA1, CDC42, DCUN1D1, TSR1, MAGEA4, PGRMC1, NUCKS1, NADK2, BCAP29, RRP36, MRPL30, DLGAP5, NMNAT1,
TAF1D, ZXDB, SRP19, PCBP1, HDAC1, ATP5F1B, CFH, GDNF, ACO1, KATNBL1, YBX1, POLR2H, KRT75, HACD3, CYCS, MAGEA3, WDR3, PIGV, ATP5PB, DYNC1H1, RABGGTB, CTNNA1, RACGAP1, RSL24D1, FGF11,
PGK1, ANP32A, RAB5A, NRDC, MRRF, UBE2R2, SLU7, CCNG1, TRAPPC4, ATP6V0E1, EIF6, CBX3, MRPL20, GATAD1, HP1BP3, POLR2B, CDKN1B, XRCC6, CSTF1, VPS26C, LUC7L3, THG1L, ARPIN-AP3S2, SLC38A2, TCF25,
ITGAE, C15orf61, CLTC, DCBLD2, HJURP, MRPS23, MAGEA8, IMPA2, CGRRF1, MED10, LAMTOR5, SLBP, CRLF3, CREBBP, PKP4, PDCD10, ARMC8, SNRNP200, RHOA, DKC1, PTTG1IP, RCC1L, MCMBP, VMP1, BLMH,
SUN2, SPAG5, EIF4EBP2, HNRNPU, GFM2, TPMT, ELOVL5, SLC16A1, METAP2, NFIB, ZNF584, RNPS1, HSPD1, SAPCD2, AGO3, MAGEA1, BTF3L4, CHORDC1, RSBN1L, COX19, CRIPT, APOLD1, ARHGAP11A, BUB1B, TXNRD1,
CSNK2A2, RHEB, YLPM1, IPO4, RHOBTB3, LSM1, KPNA2, UBA3, VPS45, SMIM19, LSM14B, VPS33A, COPS5, RNASE7, CENPA, RFT1, TMEM203, LARP1, DEPDC1, NAA20, LAPTM4B, FEZ2, ALDH9A1, MED28, FAN1,
AAR2, RAB3GAP1, AKIP1, SLAIN2, DNMT1, PPIL1, MRPL58, USP14, ELF2, IPO8, TMX4, CSKMT, VPS53, MPZ, SYNCRIP, RNF7, PRPF4, KIF5B, NUP98, NCAPD2, BOD1, PHF20L1, CRELD2, CCDC25, CCDC12,
ASPH, TCF7L2, NFKBIE, ADPGK, PYM1, SFPQ, SUB1, RSRC1, TSG101, ZMIZ1, ASXL2, PITPNB, MORF4L1, MID1IP1, USP5, SEC16A, STAU2, TRIP13, CTBS, MAP3K4, ATG3, KIF23, SMIM7, ZFP36, TCF12,
COASY, ATRIP, CCT2, CBFB, POTEF, PPP2R1B, PLK1, SHOC1, TPX2, VAMP3, TANGO6, DPEP2, EIF3C, ACTR3, UACA, SRP9, DNAJA2, SMG1, COX15, UBE2D3, SF3A1, PNISR, ZC3H15, PSMG1, RAD23B,
CWC15, CNOT7, USP9X, PDCD11, ANXA5, HNRNPH1, RBM10, RAB33B, FNBP4, RBFOX2, DNAJC9, PPP6R3, PSMG2, NFE2L2, OSGEPL1, DNAJB4, BLOC1S6, CDC123, MZT1

Gene set: AA-56-JY17_1uM
Dose=1uM, Carglumic Acid, Carbamoyl Phosphate Synthetase 1 (CPS1) Activators targeting CPS1 (Novartis, 121396)
Link: https://pubchem.ncbi.nlm.nih.gov/compound/121396
